Gene set: CPC004 HT29 6H-ro 31-8220 mesylate-10.0
Species: Homo sapiens
Database: Enrichr library LINCS L1000 Chem Pert
Set type: genes differentially expressed after treatment with a drug or compound
Resource: https://clue.io/

Up-regulated or higher (59):
GZMK GTF2E1 AP2B1 C11orf58 NR3C2 CDKN2A DNPH1 H4C3 SLC1A4 SASH3 CBLL1 CIB2 ERG BRD4 IGF2R PRR16 TNFRSF25 ALDH3A2 F3 KCND3 BBIP1 BCKDHB HDGFL3 UTP14A RIPOR1
DDX28 PHC1 HCRTR2 CA5BP1 CSTA GOLGA1 CPSF7 IKBKB ST6GALNAC2 CAPN9 ANGPT2 IGFALS CYP2W1 CDIP1 ADCK2 RNF19B ANXA2P1 RHAG APOC4 AGPAT1 FAM110B DBP NKAPD1 ANXA2P2 DOCK2
DCAF11 HDAC1 CST6 EID1 APOOL COPZ1 PSMA2 CTNNA1 ATP6V0A1

Down-regulated or lower (193):
ABCA5, ABCA6, ABCC3, ABCD2, ABCF1, ACAT1, ADAM22, ADAM23, ADCY1, ADCY10, ADSL, AK2, AKAP13, ALOX12, ALX3, ANK1, ANKRD27, ANXA5, AP1M2, AP1S1, ARHGAP25, ARHGAP32, ARHGAP44, ARID5B, ARL4D,
ARMC9, ARPC2, ATG4B, ATP2C1, ATP8B4, ATXN7L1, AUH, AUP1, AURKA, BCR, BEX4, BMP15, BNIP3L, BRF2, BSPRY, C12orf43, C2CD2, C6orf120, CA12, CACNA1I, CACNA1S, CAMK2B, CAPRIN1, CASP3, CBR3,
CCHCR1, CCN2, CCT8, CD63, CDH1, CDKN1C, CHIC2, CIC, CLEC16A, COL5A1, COPZ2, CRBN, CRYZ, CTF1, CTRL, CTSD, CTSE, CYBB, CYLD, CYP27B1, CYP4A11, CYP7B1, DAP, DAXX, DCAF8,
DCTD, DDIT4, DEGS1, DICER1, DIRAS3, DMAC2L, DNAJA3, DNALI1, DOK5, DR1, DSG2, EED, EGFR, EIF2B1, EIF4G1, ELAC1, EML3, ENTREP3, EPO, FAM162A, FERMT2, FGFR2, FKBP4, FKSG49, FLT3LG,
FOLR1, FOXC2, FTCD, FUBP3, FUT7, GADD45A, GJB1, GLYR1, GNA12, GPX7, GRB10, GSTA1, GTF2A1, GTF2E2, GUCA1A, HADHA, HAND2, HDAC6, HEBP1, HIF1AN, HLF, HLTF, HOXD10, HROB, HSPH1,
HTATSF1, ICAM1, ICAM3, IGHM, JADE2, JMJD6, KCNS3, KIF14, KLHL21, LHX1, LRP10, LRRC15, MAP3K4, MEAK7, MELK, METRN, MNAT1, NALF2, NMT1, NNT, NREP, NUS1P3, OXA1L, P4HTM, PCM1,
PHGDH, PLCB3, PLSCR2, PLSCR4, PLXNA1, PPAT, PRPF31, PSMD10, PSMD2, PTPRK, RAB3GAP1, RECK, RFPL2, RFX1, RIMS2, RNASEH2A, RPN1, SERPINA6, SH3BP5, SIKE1, SLC22A1, SLC29A1, SLC30A10, SLC38A6, SMNDC1,
SNAPC3, SORBS3, SOX11, SPAG7, SPINK2, SRC, SRGN, SRPK3, SSTR3, STAT1, STAT3, STAT5B, SYNGR3, TIMP2, TP53BP1, TSPAN3, USP14, ZNF586
